Organism: Homo sapiens
Source: Enrichr library LINCS L1000 Chem Pert
Set type: genes differentially expressed after treatment with a drug or compound
Resource: https://clue.io/

Up-regulated or higher (64):
AAGAB, ACTG1, ADCY2, ADH5, ADIPOR1, ALDH18A1, ANKRA2, AP2S1, APBB1, AQP1, ARHGEF3, ARID5B, ASIC2, ASRGL1, ATP11A, BSPRY, C2CD5, CACNG4, CACNG5, CCL25, CD33, CDH3, CLDN7, CNPY4, COPZ2,
CTBP2, DDX28, DICER1, DLEC1, EPOR, FOXRED2, GBE1, GLP2R, GLRA3, GPR22, HEBP1, HEMK1, HLF, HLTF, HNF4G, HOMER2, HSP90B1, HSPH1, IGHM, JPT2, KIF2C, LOXL1, LSM14A, MAIP1, MELK,
MPC2, NPHP4, NTRK2, PHGDH, PHKB, PTK2B, REX1BD, RNH1, SH3BP5, STIMATE, TAF4, TCERG1, UBE2C, ZNF586

Down-regulated or lower (46):
AKTIP, FOXM1, PVR, PRKCI, NR0B2, ENOPH1, KIAA0509, CPNE3, ATP5MJ, DAXX, ATG12, ABHD6, CHIC2, OXCT1, TP53BP1, PSME2, NR0B1, PLPP3, GFI1B, ARIH2, ATP8B2, ALDH6A1, B3GALT1, APLNR, NPY4R,
CD320, IFT122, GP2, CAPNS1, MPP3, KRT31, IFT74, CD7, CACNA1I, BAD, ADCK2, HROB, BLOC1S1, STAT5B, IPO7, GRK3, DEGS1, HESX1, ARHGDIB, TMEM97, GTF2E2

Gene list: CPC009 A549 6H-BRD-K77547920-10.0
